Organism: Rattus norvegicus
Source: Enrichr library Disease Perturbations from GEO
Set type: genes differentially expressed in disease samples or models against controls
Resource: http://www.ncbi.nlm.nih.gov/geo/

Up-regulated or higher (230):
A2m, Alkbh3, Angptl1, Angptl4, Anxa5, Apod, Aprt, Atp1a2, Atp5f1e, Atp5mc2, Atp5mf, Atp5pd, Avp, B2m, Grcc10, C1qa, C1qb, C1r, Caly, Ccn2, Cd14, Cd164, Cd320, Cga, Chi3l1,
Chsy1, Col13a1, Col3a1, Col4a1, Cops9, Cox4i1, Cox5b, Cox6c, Cox7a2, Cox7c, Crip1, Crot, Crym, Csap1, Cst3, Ctsh, Ctss, Cuta, Dbi, Dcn, DDIT4L2, Dusp6, Ech1, Eef1a1, Eef1b2,
Eef1d, Eif3e, Eif6, Elob, Emcn, Emp1, Erlin2, Fau, Fbln2, Fcer1g, Fstl1, Fuca1, Fxyd5, G0s2, Galp, Gfap, Gpx2, Gpx3, Gsta1, HBA1, Hbb-b1, Hsd11b1, Hsd17b10, Hspb1, Htra1,
Ifi27, Ifi27l2a, Ifitm1, Ifitm2, Ifitm3, Ifngr1, Ift20, Igfbp2, Igfbp7, Isg15, Lamp2, Lcn2, Lgals1, Lgals3bp, Lgi1, Lhx2, Hbbl1, Mrps6, LOC100362049, LOC100362543, LOC100365106, LOC100910406, LOC100910973, Zfas1, LOC100912086,
LOC100912996, Hba-a3, Micos13, Rpl37a-ps12, Rps2-ps42, Hbb-bt, Lum, Ly6e, Mgp, Mif, Msmp, Mt2, Mt3, Myl12a, Myl6, Naca, Ndrg2, Ndufa11, Ndufb11, Ndufb2, Ndufb3, Ndufb5, Nme2, Nnat, Nop53,
Nsa2, Oxt, Nupr1, Pam16, Pbxip1, Pcsk1n, Pdcd5, Penk, Pfdn5, Phpt1, Plac8, Plpp1, Pmp22, Pnp, Pomp, Postn, Ppia, Prnp, Psma1, Ptgds, Rack1, Ran, Rgcc, Rgs10, Rnaset2,
Romo1, Rpl10, Rpl10a, Rpl11, Rpl12, Rpl13a, Rpl14, Rpl15, Rpl18, Rpl19, Rpl22, Rpl23, Rpl24, Rpl27, Rpl28, Rpl29, Rpl30, Rpl31, Rpl32, Rpl34, Rpl35, Rpl36a, Rpl37, Rpl38, Rpl4,
Rpl8, Rpl9, Rps11, Rps12, Rps14, Rps15, Rps15a, Rps16, Rps20, Rps21, Rps23, Rps25, Rps26, Rps27, Rps28, Rps3, Rps5, Rps6, Rps7, Rps9, Rpsa, Rtp4, S100a6, S100g, Scp2,
Sdc4, Selenom, Serf2, Serpine2, Sgk1, Slc12a2, Slc39a1, Slco1c1, Sod1, Sparc, Srgn, Stmn1, Sult1a1, Timp1, Tmem59, Tmsb4x, Tomm6, Tomm7, Tshb, Tubb2a, Txn1, Txnip, Uba52, Ubb, Uqcr10,
Uqcrq, Use1, Vdac2, Vegfa, Vim

Down-regulated or lower (370):
C1galt1c1 Itm2c Psma3 Ncoa4 Rap1gap2 Nudt11 Rgs2 Rbbp7 Atp6ap2 Pgk1 Fn3krp Pdhb Peg3 Spcs3 Sec22b Rpn2 Pitx2 Copb1 Tmx3 Marcksl1 Gstm5 Nsg1 Oacyl Ssr4 mt-Cytb
Slc25a3 Pdia4 LOC100912727 Cdkn1c Skp1 Ccdc80 P4hb Rps29 Spint2 Prdx3 Uqcrfs1 Pgam1 Abca8a Ptges3 mt-Nd2 Pcbp1 Pcp4 Cand1 Olfm3 Golm2 Cmpk1 Atp1a1 Map1b Rab27a Hmgb1-ps33
RT1-Da Ldhb Ufsp2 Grm8 mt-Co2 Cetn2 Cox7b Tmem132a Ptprn Prl Col9a3 Sec11a Krt18 Pomc Bsg Nptn Selenok Dusp14 Zcchc18 Gh1 Pcdhga1 Aldoa Rcn2 Prps2 Ccdc47
Khdrbs3 Atf4 Etv1 Id3 Cul4a Rab10 Epcam Ssr2 Lmo4 Gabarapl2 Scg2 App Kifbp Rpl22l1 Slc4a10 Hnrnpa0 Tspyl1 Pcnp Tmem50b Srsf5 Cdc73 Calb1 Ptp4a1 Pfkp Copa
Sri mt-Co1 Fam120a Chmp5 Cbx6 Pcsk1 Morf4l1 Selenof Dsg2 Rad21 Scg5 Igfbp5 Serinc1 Rit2 Pdia6 Snhg11 Mmadhc Eif4g2 Akr1a1 Glt8d1 H3f3b Vapa Tm9sf2 Eef1g B3galnt1
Oat Smim48 Hsp90b1 Chia Nr1d2 Gnl3l Psma6 Zfr Amigo2 Ppm1j Gprasp1 Prune2 Cldn10 Disp2 Slc3a2 Scoc Atp1b1 Dnaja2 Cd63 Sdhaf1 Pam Ezr Idi1 Paip2 Sdcbp
Tmed3 Mllt11 Rsrp1 Tusc3 Esm1 Yipf5 Ssr1 Ogn Tvp23b Resp18 Scn7a Ndfip1 Hspa5 Map2 Pcbp2 Rps6ka6 Ckb Rpn1 Ppp1r1b Mtmr6 Nr4a2 Cd74 Capn6 Gdi1 mt-Nd3
Rnf115 Fam3c Ddost Yipf4 Cops6 Glrx Sec61b Gnas Pla2g5 Arf1 Net1 Ids Nucb2 Gpm6a Btbd1 Fndc3a Lrrc58 Tcim Cldn11 Bltp2 Ctdsp2 Elapor1 Chgb Serbp1 Rbbp4l1
Hsp90ab1 Tmed4 Anxa11 Psmb1 Morf4l2 Gas6 Tceal3 Nap1l5 Bex2 Arf3 Fus Psat1 Plagl1 Amd1 Sh3bgr Aga Gpx1 Srp14 Rraga Hspa8 Arxes1 Fbxl5 Cmbl Tbc1d9 Sec23b
Btg2 C10h5orf15 Atp5f1b Colec12 Itm2b G6pd Sptan1 Tmed7 Smim14 Tmx1 Hmgn1 Rhoa Serpini1 Tmem130 Dnajb9 Selenop Cmas Trappc6b Ndufa12 Calm1 Nnt Lyz2 Ostc Clptm1l mt-Nd1
Fads1 Dstn Ywhag Tmed2 Snd1 Gstp1 Serp1 Ankrd10 Prdx1 Cox8a Rab2a Gdi2 Tuba1c Terf2ip Ddx5 Ywhaq Syt4 Atp5pb Cd24 Armcx4 Zfand6 Dusp1 Fos Itfg1 Rab1a
Kdelr1 Maged1 Nr4a1 Psap Calm2 Ntan1 Pja1 Plp1 Eno2 Nmb Pcmtd2 Wdr6 Pak3 Egr1 Idh2 Atp9a Ywhae Gsta4 Actg1 Bet1 Drd2 Fdps Rps4x Akirin1 Gabarap
Eef2 Krt8 Vdac3 Gprasp2 Btg1 Fbxo3 Pcsk2 Gem Sphkap Ankrd46 Mtch1 Hmgcr Ube2d3 Rpl26 Manf Atp6v1b2 Acly Gde1 Ola1 Alcam Coq10b Pwwp3b Plppr4 Rpl18a Tob1
Dmpk Msmo1 Ctbp1 Ssr3 Ftl1 Mid1ip1 ZH16 Ndufa1 Hmgn2 Stmn3 Adgrg1 Timm23 Zcchc12 Gapdh Sqle Dpysl2 Spcs2 Kdelr2 Ptprn2 Mat2a Insig1 Tceal9 Tpi1 Tpt1 Astn1
Hmgcs1 Klhl13 Hnrnpk Maged2 Klhl7 Stra6 Scg3 Ap2m1 Pdia3 Ube2e1 Cpne7 Olfm1 Hmgn3 Ndufb6 Cpe Ndufc2 Ubc Entrep1 Gpr149 Atp6ap1

Gene list: Dehydration C0011175 rat GSE4130 sample 23
Study: GSE4130
